Gene set: Genes Changed In Pvalb/Th-expressing Interneurons Of zQ175DN Vs WT PMID32681824
Species: Homo sapiens
Database: Enrichr library HDSigDB Human 2021
Study: PMID:32681824
Set type: gene signatures collected for Huntington's disease research
Resource: https://www.hdinhd.org/

Genes (358):
ABLIM3, ADCY1, AFF4, AGAP1, AGO2, AGO3, AHI1, AKAP8L, ALCAM, ANK3, ANKH, AP2B1, APBA1, ARGLU1, ARHGAP5, ARIH1, ARL15, ASIC2, ASTN1, ASTN2, ATP1A3, ATP2B1, ATP2C1, ATP5F1A, ATP6V0B,
ATP8A1, ATXN2, B3GALT1, BCR, BRAF, BRINP1, BTAF1, CACNA1C, CACNA2D1, CACNA2D3, CACNG2, CAMK1, CAMK2A, CAMK2G, CAMTA1, CCNT2, CDH11, CDH18, CDH20, CDH4, CELF1, CEMIP, CHD6, CHL1, CHSY3,
CKB, CLSTN3, CLVS1, CNKSR2, CNR1, CNTNAP5, CPE, CREB1, CSMD1, CTNNA2, CTNNA3, CTTNBP2, CUX2, CYRIA, DCTN4, DDX17, DDX24, DGKG, DGKI, DHX36, DMXL1, DNAAF9, DNMT3A, DOCK10, DSCAM,
DSCAML1, DYNC1I1, DZANK1, EEPD1, EFNA5, EGFEM1P, ELAVL2, ELMO1, ELOVL6, ENOX1, EPB41L3, EPHA6, EPHA7, ERBB4, ERC2, ESRRG, ETV1, ETV5, EVL, EXT1, FAM135B, FARP1, FBXL20, FLRT2, FNIP2,
FRMD4B, FRY, FSTL4, FUBP1, FUS, GAB2, GAB4, GABBR2, GABRA2, GABRD, GAD1, GNAL, GNAO1, GNAS, GPC5, GPR176, GPR83, GPR88, GRIA2, GRID2, GRIK4, GRIN2A, GRM7, HDAC9, HIP1,
HIPK2, HNRNPA2B1, HNRNPU, HOMER1, HPCAL1, HS3ST4, HS6ST3, HSD17B12, HSPA4, HUNK, ICE1, IL1RAPL1, INTS6L, IQSEC1, IQSEC2, IQSEC3, ITFG1, JAKMIP1, JARID2, KANSL1, KCNAB1, KCNC2, KCND2, KCNH1, KCNIP1,
KCNIP4, KCNJ6, KCNMB2, KCNQ3, KIAA1217, KIF21A, KIF2A, KIT, KLF12, KRIT1, KSR2, LDLRAD3, LGI1, LIMCH1, LINGO2, LNX1, LRCH1, LRP1B, LRRC4C, LRRC7, LRRTM4, LUC7L2, LURAP1L, MACROD1, MAGI2,
MAP3K13, MAPK10, MAST4, MATK, MBNL1, MCTP1, MDH1, MEF2C, MEGF11, MEIS2, MGLL, MIB1, MKX, MSRA, MT-ATP6, MT-CO1, MT-CO2, MT-CO3, MT-CYB, MT-ND1, MT-ND4, MTDH, MTUS2, MYO1E, MYRIP,
MYT1L, NAA15, NCKAP1, NEK7, NKAIN2, NKAIN3, NKTR, NLGN1, NLK, NMNAT2, NMT2, NOL4L, NPTN, NR3C1, NR3C2, NR4A1, NRG1, NRXN2, NTM, NVL, NWD2, NXPH1, OLFM2, OSBPL10, OSBPL3,
OSBPL6, OSBPL8, OXR1, PACSIN1, PAM, PARD3, PBX1, PBX3, PCDH7, PCDH9, PCED1B, PCGF5, PDE10A, PDE3A, PDE4DIP, PEG3, PENK, PHACTR1, PHC2, PLCL1, PLCL2, PLEKHH2, PLEKHO1, PLP1, PLPPR4,
PLPPR5, PLXNC1, PNISR, PPM1E, PPM1L, PSMA1, PSME4, PTPRD, PTPRN2, QKI, RALGAPA2, RALGPS1, RARB, RASAL2, RASGEF1B, RBFOX1, RBFOX3, RBM25, RERE, REV3L, RGS7BP, RIMS1, RMDN1, RNF144B, RNF24,
ROBO2, ROCK2, RSRP1, RUNX2, RYR2, RYR3, SENP6, SERTAD2, SETBP1, SF3B1, SFPQ, SGCE, SGK1, SGMS1, SH3RF3, SHANK2, SHANK3, SHC3, SIK3, SLC22A17, SLC23A2, SLC24A2, SLC35F1, SLC4A4, SNAP25,
SNX24, SNX29, SNX29P2, SPHKAP, SPIRE1, SPOCK1, SPOP, SPRED1, SPRED2, SPTAN1, SRGAP2, SRGAP3, SRPK2, SRRM2, SRSF1, SRSF2, ST8SIA4, STRN3, SYN2, SYNE1, TBC1D5, TCAF1, TCERG1, TENM2, TENM3,
THRA, THSD7A, TIAM1, TLN2, TMEM108, TMEM196, TOP1, TRIM9, TRPS1, TSPAN9, TTC14, TTC19, TTC3, TTC39C, TTC7B, TTR, UBN2, USP9X, USP9Y, VSNL1, WIPF3, WNK2, WWOX, XPO7, ZBTB11,
ZBTB16, ZDHHC2, ZEB2, ZMYM4, ZNF280D, ZNF804A, ZNF827, ZRANB2
